Organism: Homo sapiens
Source: Harmonizome dataset LINCS L1000 CMAP CRISPR Knockout Consensus Signatures
Set type: gene perturbation
Association: gene-gene associations by differential expression of gene A following perturbation of gene B
Measurement: gene expression by L1000 assay

Increased expression (250):
USP7, AGR2, MGP, POLG2, GAPDH, AKR7A2, CTSH, KANK2, ALDH1A2, MAGED1, LTBP2, DES, CHI3L2, MRPS16, SIDT2, TGM2, ENO2, COCH, SYNM, MYBPC1, MLPH, TRPM4, EFNB2, MRTFB, NBL1,
ISLR, GPM6B, NPY, CYP1B1, DLK1, GNA11, CROCCP2, RAPSN, ACADVL, TSPYL5, NPIPA1, PRKCZ, MED13L, IRS2, SIRT3, BCHE, MYO5C, GSDME, SLC24A3, PTP4A3, ACTA1, SRPX, ATP2A2, MACF1, TCF4,
MBL2, VWF, LUC7L3, COL6A2, OSR2, SFRP1, SPOCK1, SORBS1, HELLS, SMC1A, MYH10, USP48, KLF10, C1R, PCP4, REV3L, SLC26A2, PLCB3, QPCT, STK26, CHRDL1, ECHDC2, UBR4, CST3, APLP2,
PCGF2, CDK19, SERPINF1, RMND5A, BIK, GOLGA8A, ACKR1, USP32P2, NOTCH2, APOD, ARGLU1, CD81, DHRS2, PMP22, ABCA1, COL6A1, SMTN, SRC, DST, PKD1, TAPBP, TM9SF3, RAMP1, FUS, LTBP4,
PKD1P1, MSX1, NFAT5, NCOR2, INPP5A, PNISR, RETREG3, GABBR1, TBX3, OBSL1, UPF3A, ACACA, SAMD4A, CCDC47, DVL3, PLTP, SEMA4C, FKBP11, AKAP8L, TRIM37, SGPL1, SPARCL1, TTC3, TNS1, FXYD6,
ITGB4, NPY1R, PDZRN3, JADE2, EDNRA, PFKL, ID1, SH3GLB2, GSN, NOTCH2NLA, AFF1, KLK2, PILRB, PIK3R1, ATP2B4, COLEC12, ATG4B, UBAP2, PBX1, TUG1, NME3, FANCL, CADPS2, KMT5B, TOP2B,
ABCC5, KDM1A, KCND3, ALDH1A3, GPRC5B, PMEPA1, PTPN11, APPL1, ANKRD10, SEMA3C, ANKRD17, SOCS3, EML3, ADA, TNNT1, COL4A5, CTSK, CAMKK2, MAZ, ATP9A, STAG2, GSAP, ABHD2, TXNIP, TACC2,
SVIL, LAMB2, LPCAT1, NCOA1, DVL1, DNM1, HNRNPA3, CBR3, MFAP4, SLC39A4, TAF15, SPON2, RERE, NEK9, PCDH9, NDRG4, KLHL41, TNS3, CLEC11A, CDIPT, PDLIM5, MEF2C, SYNE2, ATP13A2, PLD3,
COQ8A, CDK13, HOXC6, RANBP2, OTUD4, TBC1D4, RRBP1, IRS1, NFKBIE, ANAPC5, TNPO1, U2AF2, TNFAIP2, JMJD1C, MMP7, HDLBP, FADS1, INTS3, MED13, RBBP6, RXRA, NKX3-1, OAS3, SLF2, OTUD3,
TRIM28, RPA1, WFS1, LIPG, LRP1, SLIT2, EGR1, GGA1, BAHCC1, LDB2, PDLIM3, KLK3, EPS15, SOBP, ZSWIM8, CLSTN1, PDE4DIP, SACS, PJA2, HECTD4, XIC, DENND2B, COL9A3, TNFRSF10B, TBCD

Decreased expression (250):
CA2, SCGB1D2, ACAT2, S100A9, CEMIP, BTG3, SCGB2A1, FOLR1, BBOX1, TXN, MAL, PCK1, GREM1, ADM, RGCC, CYTIP, GOLT1B, SLC4A4, CLCA4, CXCL8, ANXA1, CTSS, IFI16, LGALS13, EVI2A,
UGT2B28, HBB, CEACAM1, CXCL14, RIDA, LRRN3, GSTA1, SCGB2A2, SLC38A2, LTF, DHRS9, MAT2B, CRK, TCP1, VTCN1, MRPL13, GSTM3, TNFSF10, BHMT, DYNLT1, TPM4, LSM1, CD55, DUSP11, CD48,
MDFIC, HSD11B2, CLC, HSPA4, CSTA, CYB5A, YIPF5, S100A12, ATF3, SGK1, DEFA4, CHAC1, ELANE, ZNF395, SLC17A3, DNMT3A, CHMP5, BTF3P11, CA12, DPYS, MS4A12, HOXD1, STK17A, PDZK1IP1, S100A8,
TOR4A, FST, MRPL18, ASS1, UXT, NQO1, CCR2, CEACAM6, CNN2, PSMA2, LGALS4, CASP10, HBD, RPL26L1, P2RX5, CLEC2B, CALML3, PMAIP1, ADI1, LAPTM4B, SELENBP1, PTS, LY96, PPP1R16B, COMMD10,
IL6ST, H1-2, ACKR3, SERPINB1, ATG5, P3H2, DENND1B, GPR171, AK4, LYZ, MFAP5, ALB, SLC1A1, RNF128, CEACAM8, SKAP2, BPI, LOX, MED28, GCLM, LPAR6, RBM3, PSAT1, AUTS2, TNFAIP6,
USP15, GNG11, CKS1B, DAXX, PDCD10, RUVBL1, AQP3, CNIH4, ELL2, DDX21, CXADR, CYB5R4, GPA33, SNAI2, MPO, IFIT3, BPNT2, S100A2, ASB8, SPINK5, CRYZ, LCP1, DAP, PRSS8, IFNGR1,
DCTN6, CTSC, HSBP1, NPM1, RSL24D1, SH3GLB1, TIMM22, FABP1, LAMTOR5, PLA2G4A, ACOT13, CASP1, GRB7, DAB2, GPR65, GBA3, HPD, CUBN, CIAO2B, NTAQ1, HSPA6, SDC2, COPS5, GBP1, DCPH1,
IL1RN, IL1B, GLYAT, IL1R2, PNO1, CD69, TBXA2R, SAMSN1, UFD1, UPB1, CYP17A1, ABCB1, NCK1, ZG16, CITED2, CEACAM7, SUPV3L1, LXN, MSMO1, TLR4, EIF4EBP1, CHMP1B, EAPP, SLC35A5, MRPL22,
KCNJ16, SLC6A3, HBP1, COMMD8, STOM, SPINK4, FUT3, DFFA, PELI1, ALOX5AP, KRT5, STMN2, SLC35G2, DEFB1, LSM3, CASP4, KLRB1, GUCA2A, CYP27B1, ORC1, CCT2, ARNT2, DOK5, PDZK1, CRABP2,
UBE2B, KCTD12, NFE2L2, MT1E, PSMB7, HPGDS, TPK1, MXI1, SAR1B, ZNF281, POLR2D, HK2, PTPRO, PPP2R3C, EIF5, IL15, KLF3, ELOC, FBL, DIPK1A, TFRC, SLC27A2, CXCL10, NOX1, CLNS1A

Gene set: SLC29A4
solute carrier family 29 member 4 (NCBI Entrez Gene Database, 222962)
Link: https://ncbi.nlm.nih.gov/gene/222962
